Organism: Homo sapiens
Source: Harmonizome dataset CMAP Signatures of Differentially Expressed Genes for Small Molecules
Set type: small molecule perturbation
Association: gene-small molecule associations by differential expression of gene following small molecule perturbation
Measurement: gene expression by microarray

Increased expression (99):
ACSM3, ADAM20, AKR1C2, ARTN, B3GNT3, B9D2, BBC3, BTG2, CARD14, CBX8, CCDC57, CCZ1, CDKN1C, CHST1, CLCN7, COL1A2, CPA2, CTNND2, DNAJA4, DNAJC4, DNM2, DPF1, ERAP1, ETV1, EVI2B,
FBXO22, FGF23, FLJ42627, FOXE1, FRMPD4, GDPD3, GIPR, GK3, GPLD1, GPT, GRK5, HABP2, HEMK1, HHAT, HNRNPU, HROB, HS3ST1, IFNA17, IL2, IL33R, IRAK4, ITGA7, ITGB8, KCNE2, KCNIP2,
KCNN1, KIR2DL1, KLRF1, LECT2, LOC1720, LRRTM2, MAP3K19, MAP3K8, MBD2, MEAK7, MED16, MEFV, MEGF9, MGAT3, MORN1, MR1, MTMR8, MUC2, NPAS3, NUDT7, NYNRIN, OR12D2, PDE4D, PLA2G6, PLEKHG6,
PSG3, PTCRA, PTP4A3, PTPN22, PTPRH, PYY, QTGAL, RCAN2, RGS10, SERPINF2, SGCD, SLC5A5, SLC66A1, SPN, SPON1, TBC1D2, TEX15, TLN2, TMPRSS11D, TONSL, TP53I11, VAMP1, ZNF280B, ZNF423

Decreased expression (100):
ABCA7 ABHD17B AKR1B10 ALPK1 ANXA2P3 ASAP1-IT1 ASH1L ASPHD1 C10orf88 CAPN15 CBR4 CEMIP CHST10 CHST11 COG4 CPLANE1 CPPED1 DDN DENND2B DPM2 EGR2 EHF EPHX2 EVPL FAM86C1P
FANCF FBXW7 FOXN2 GLDC GPATCH3 H1-3 H2AC15 HERC6 HOXC8 IFI44L IL4R INF2 IRF6 KBTBD11 KLHL36 KRT6A KRT75 LINS1 LOC390998 LRP3 MAP3K20 MFSD11 MLYCD MNX1 MOXD1
MRNIP MTA2 MTHFSD MX1 MXRA8 NAA80 NACA2 NDE1 NEAT1 NME5 NOL6 NT5C PDE6C PGCKA1 PGGT1B PGPEP1 PLAC8 PLEKHO1 POLH PRR3 PRSS8 PTGS2 QTRT1 RELB RHOB
RPS17P5 RTL10 RUFY2 SCD5 SELENOP SLC12A7 SLC14A1 SLC20A2 SNORA21 SOX12 SPRYD7 STAG3 TBXAS1 TIMM50 TMC7 TRMT2A TSKU TXNL4B VASH1 VWA1 ZFTA ZNF10 ZNF37BP ZNF623 ZNF675

Set: alpha-ergocryptine-4552
